# CPC006 SNGM 6H-auranofin-10.0

Organism: Homo sapiens
Source: Enrichr library LINCS L1000 Chem Pert
Set type: genes differentially expressed after treatment with a drug or compound
Resource: https://clue.io/

Up-regulated or higher (76):
AAGAB, ADGRE3, AKAP13, ANGEL2, ANGPT2, APOA1, ARID4B, ATP6V0A1, BCL6, BMAL1, CAPN5, CASP1, CD40, CD44, CDC42EP4, CMAS, COL4A3, CYP2A7P1, DDX23, DTNA, DUSP6, EDEM1, ERBB3, EXT1, GTPBP8,
HAVCR1, HINT1, IER3IP1, IGF1R, IL16, IL22RA1, JCHAIN, KCNA2, KCNJ1, KLK13, KLK8, L1CAM, LAMA1, MELK, MLEC, MMP1, MT1G, MTMR7, NBR1, NCK1, NOS2, NOTCH2, NR3C1, NR4A2, NRXN2,
PHC1, POLR1HASP, POU5F1P4, PRKCI, PRKG1, PRLR, PRPSAP2, PRUNE1, PTK2B, PTMA, STK38, SYNRG, TBC1D1, TBX2, TCP10L3, VPS26C, ZNF839, ZNF84, ZNF93, ZNHIT1, ZNRF4, ZP2, ZPBP, ZRSR2, ZZEF1,
ZZZ3

Down-regulated or lower (113):
- ABCG4 (ATP binding cassette subfamily G member 4)
- ACOX1 (acyl-CoA oxidase 1)
- ACOX3 (acyl-CoA oxidase 3, pristanoyl)
- ACTB (actin beta)
- AKR1B1 (aldo-keto reductase family 1 member B)
- ALX3 (ALX homeobox 3)
- AMT (aminomethyltransferase)
- AMZ2 (archaelysin family metallopeptidase 2)
- ANPEP (alanyl aminopeptidase, membrane)
- ANXA11 (annexin A11)
- AP3S2 (adaptor related protein complex 3 subunit sigma 2)
- APC2 (APC regulator of Wnt signaling pathway 2)
- AQP1 (aquaporin 1 (Colton blood group))
- ARF1 (ARF GTPase 1)
- ARHGAP35 (Rho GTPase activating protein 35)
- ARID5B (AT-rich interaction domain 5B)
- ARIH1 (ariadne RBR E3 ubiquitin protein ligase 1)
- ARIH2 (ariadne RBR E3 ubiquitin protein ligase 2)
- ARRB2 (arrestin beta 2)
- ATP2B2 (ATPase plasma membrane Ca2+ transporting 2)
- ATP5PF (ATP synthase peripheral stalk subunit F6)
- ATRX (ATRX chromatin remodeler)
- BAHD1 (bromo adjacent homology domain containing 1)
- BAMBI (BMP and activin membrane bound inhibitor)
- BTC (betacellulin)
- BTG3 (BTG anti-proliferation factor 3)
- C5 (complement C5)
- CA4 (carbonic anhydrase 4)
- CACNG4 (calcium voltage-gated channel auxiliary subunit gamma 4)
- CALU (calumenin)
- CAST (calpastatin)
- CBX3 (chromobox 3)
- CCDC25 (coiled-coil domain containing 25)
- CCDC33 (coiled-coil domain containing 33)
- CCL18 (C-C motif chemokine ligand 18)
- CCL5 (C-C motif chemokine ligand 5)
- CCR9 (C-C motif chemokine receptor 9)
- CD8B (CD8 subunit beta)
- CDC14B (cell division cycle 14B)
- CDYL (chromodomain Y like)
- CELF2 (CUGBP Elav-like family member 2)
- CEP83 (centrosomal protein 83)
- CES3 (carboxylesterase 3)
- CHCHD7 (coiled-coil-helix-coiled-coil-helix domain containing 7)
- CLEC4A (C-type lectin domain family 4 member A)
- COIL (coilin)
- COPB2 (coat protein complex I subunit beta 2)
- CUL4A (cullin 4A)
- CYP2C9 (cytochrome P450 family 2 subfamily C member 9)
- DAAM2 (dishevelled associated activator of morphogenesis 2)
- DDB2 (damage specific DNA binding protein 2)
- DDR2 (discoidin domain receptor tyrosine kinase 2)
- DENR (density regulated re-initiation and release factor)
- DHRS9 (dehydrogenase/reductase 9)
- DUSP3 (dual specificity phosphatase 3)
- DUT (deoxyuridine triphosphatase)
- EHMT1 (euchromatic histone lysine methyltransferase 1)
- EIF1AX (eukaryotic translation initiation factor 1A X-linked)
- ELF5 (E74 like ETS transcription factor 5)
- ELL2 (elongation factor for RNA polymerase II 2)
- EPHX2 (epoxide hydrolase 2)
- ESRRA (estrogen related receptor alpha)
- ESS2 (ess-2 spliceosome associated protein)
- FAM13B (family with sequence similarity 13 member B)
- FLT1 (fms related receptor tyrosine kinase 1)
- FMO2 (flavin containing dimethylaniline monoxygenase 2)
- FOS (Fos proto-oncogene, AP-1 transcription factor subunit)
- FOXK2 (forkhead box K2)
- GNPDA1 (glucosamine-6-phosphate deaminase 1)
- GTSE1 (G2 and S-phase expressed 1)
- GZMB (granzyme B)
- H4C4 (H4 clustered histone 4)
- HCG4 (HLA complex group 4)
- HDAC6 (histone deacetylase 6)
- HLA-DMA (major histocompatibility complex, class II, DM alpha)
- HNRNPAB (heterogeneous nuclear ribonucleoprotein A/B)
- IER3 (immediate early response 3)
- INTS15 (integrator complex subunit 15)
- KCND3 (potassium voltage-gated channel subfamily D member 3)
- LBR (lamin B receptor)
- LINC00652 (long independently transcribed non-coding RNA 652)
- MAMLD1 (mastermind like domain containing 1)
- MINDY1 (MINDY lysine 48 deubiquitinase 1)
- NQO2 (N-ribosyldihydronicotinamide:quinone dehydrogenase 2)
- NRIP3 (nuclear receptor interacting protein 3)
- NTRK2 (neurotrophic receptor tyrosine kinase 2)
- OXA1L (OXA1L mitochondrial inner membrane insertase)
- PAIP1 (poly(A) binding protein interacting protein 1)
- PGGT1B (protein geranylgeranyltransferase type I subunit beta)
- PGRMC1 (progesterone receptor membrane component 1)
- PLXNA1 (plexin A1)
- RAB3A (RAB3A, member RAS oncogene family)
- RFX5 (regulatory factor X5)
- SH3BP5 (SH3 domain binding protein 5)
- SINHCAF (SIN3-HDAC complex associated factor)
- SLC22A1 (solute carrier family 22 member 1)
- SLC29A1 (solute carrier family 29 member 1 (Augustine blood group))
- SLC38A6 (solute carrier family 38 member 6)
- SMNDC1 (survival motor neuron domain containing 1)
- SOCS2 (suppressor of cytokine signaling 2)
- SOX11 (SRY-box transcription factor 11)
- SRC (SRC proto-oncogene, non-receptor tyrosine kinase)
- SSTR3 (somatostatin receptor 3)
- ST6GAL1 (ST6 beta-galactoside alpha-2,6-sialyltransferase 1)
- STAT5B (signal transducer and activator of transcription 5B)
- SUGCT (succinyl-CoA:glutarate-CoA transferase)
- TIMM17B (translocase of inner mitochondrial membrane 17B)
- TRIB1 (tribbles pseudokinase 1)
- ZNF813 (zinc finger protein 813)
- ZNF821 (zinc finger protein 821)
- ZNF83 (zinc finger protein 83)
- ZNF862 (zinc finger protein 862)
- ZNF91 (zinc finger protein 91)
